CPC009 PC3 24H-BRD-K28366633-10.0
Homo sapiens, Enrichr library LINCS L1000 Chem Pert

Set type: genes differentially expressed after treatment with a drug or compound
Resource: https://clue.io/

Up-regulated or higher (91):
- ADCY2 (adenylate cyclase 2)
- ADH5 (alcohol dehydrogenase 5 (class III), chi polypeptide)
- AK2 (adenylate kinase 2)
- AKAP8L (A-kinase anchoring protein 8 like)
- ALDOB (aldolase, fructose-bisphosphate B)
- AMT (aminomethyltransferase)
- ANKRA2 (ankyrin repeat family A member 2)
- ANKRD12 (ankyrin repeat domain 12)
- ANP32A (acidic nuclear phosphoprotein 32 family member A)
- AP3S2 (adaptor related protein complex 3 subunit sigma 2)
- APOE (apolipoprotein E)
- ARID1A (AT-rich interaction domain 1A)
- ASRGL1 (asparaginase and isoaspartyl peptidase 1)
- ATP1A1 (ATPase Na+/K+ transporting subunit alpha 1)
- ATP6V1E1 (ATPase H+ transporting V1 subunit E1)
- AURKB (aurora kinase B)
- AVP (arginine vasopressin)
- BCAT2 (branched chain amino acid transaminase 2)
- BEX4 (brain expressed X-linked 4)
- BNC2 (basonuclin zinc finger protein 2)
- BTN3A3 (butyrophilin subfamily 3 member A3)
- C2CD5 (C2 calcium dependent domain containing 5)
- CACNA1D (calcium voltage-gated channel subunit alpha1 D)
- CAPRIN1 (cell cycle associated protein 1)
- CCL25 (C-C motif chemokine ligand 25)
- CCND1 (cyclin D1)
- CCNL1 (cyclin L1)
- CCR3 (C-C motif chemokine receptor 3)
- CD81 (CD81 molecule)
- CDH3 (cadherin 3)
- CDHR1 (cadherin related family member 1)
- CFDP1 (chromatin remodeling protein CFDP1)
- CLCC1 (chloride channel CLIC like 1)
- CLN3 (CLN3 lysosomal/endosomal transmembrane protein, battenin)
- CNMD (chondromodulin)
- COL1A1 (collagen type I alpha 1 chain)
- CSF3R (colony stimulating factor 3 receptor)
- CYP2W1 (cytochrome P450 family 2 subfamily W member 1)
- DDX18 (DEAD-box helicase 18)
- DICER1 (dicer 1, ribonuclease III)
- DLEU2 (deleted in lymphocytic leukemia 2)
- DMP1 (dentin matrix acidic phosphoprotein 1)
- E2F2 (E2F transcription factor 2)
- EP300 (EP300 lysine acetyltransferase)
- EPOR (erythropoietin receptor)
- ERG (ETS transcription factor ERG)
- ERGIC3 (ERGIC and golgi 3)
- ERLIN1 (ER lipid raft associated 1)
- FBXO9 (F-box protein 9)
- GBE1 (1,4-alpha-glucan branching enzyme 1)
- GLRA3 (glycine receptor alpha 3)
- GPR107 (G protein-coupled receptor 107)
- GUCY1B1 (guanylate cyclase 1 soluble subunit beta 1)
- GUCY1B2 (guanylate cyclase 1 soluble subunit beta 2 (pseudogene))
- GYS1 (glycogen synthase 1)
- HEBP1 (heme binding protein 1)
- HEMK1 (HemK methyltransferase 1, mitochondrial release factors N(5)-glutamine)
- HLF (HLF transcription factor, PAR bZIP family member)
- HLTF (helicase like transcription factor)
- HNF4G (hepatocyte nuclear factor 4 gamma)
- HSPH1 (heat shock protein family H (Hsp110) member 1)
- IGHM (immunoglobulin heavy constant mu)
- IRS4 (insulin receptor substrate 4)
- ISYNA1 (inositol-3-phosphate synthase 1)
- JPT2 (Jupiter microtubule associated homolog 2)
- JUN (Jun proto-oncogene, AP-1 transcription factor subunit)
- KIF2C (kinesin family member 2C)
- LDB3 (LIM domain binding 3)
- LOXL1 (lysyl oxidase like 1)
- MAIP1 (matrix AAA peptidase interacting protein 1)
- MELK (maternal embryonic leucine zipper kinase)
- MPIG6B (megakaryocyte and platelet inhibitory receptor G6b)
- NOX4 (NADPH oxidase 4)
- NPC1 (NPC intracellular cholesterol transporter 1)
- PAX4 (paired box 4)
- PKLR (pyruvate kinase L/R)
- PLXNA1 (plexin A1)
- PMM2 (phosphomannomutase 2)
- POLD4 (DNA polymerase delta 4, accessory subunit)
- PPCDC (phosphopantothenoylcysteine decarboxylase)
- PRAMEF11 (PRAME family member 11)
- PTK2B (protein tyrosine kinase 2 beta)
- SMC1A (structural maintenance of chromosomes 1A)
- SMNDC1 (survival motor neuron domain containing 1)
- SYNGR3 (synaptogyrin 3)
- TANK (TRAF family member associated NFKB activator)
- TBXA2R (thromboxane A2 receptor)
- TMEM258 (transmembrane protein 258)
- UBE2C (ubiquitin conjugating enzyme E2 C)
- UBQLN2 (ubiquilin 2)
- ZNF329 (zinc finger protein 329)

Down-regulated or lower (132):
ACOX1, OR7A5, CLPP, ZSCAN2, ZC2HC1C, CHRNG, GZMK, DAXX, HAUS7, CTSE, C2, CEACAM5, ARHGAP33, DUSP7, ADRB3, GAR1, FERMT2, RECK, DDX3X, UGDH, FN3K, GABBR1, HNRNPH3, RPS16, CDKL5,
SPAG7, CASQ2, DCAKD, KRT31, CTTN, MAPKAPK2, CALM1, ADAM5, ZNF589, BMAL1, NUP133, C2CD2, MYL9, NTRK2, SNTB2, GRK3, ADAMTS7, TMEM230, TGFBR2, COPE, AMACR, HDAC6, DEGS1, PSME2, CNOT4,
AKR1C1, DGCR6L, GNPAT, CPNE6, ATF1, BRF2, CENPS, IDH3G, ATRX, ASF1B, KAZN, CD86, CD164, ARF4, ACSBG1, BID, ADAM3A, AURKA, ID4, AKTIP, DUSP3, ACOT7, DCUN1D4, APPBP2, BLNK,
ZSCAN18, ZNF862, ERBB2, AKT3, CCL18, FMO2, INTS3, B4GALT4, ASB1, MEF2C, EPB41L1, GPR161, RETREG2, AMD1, CDC14B, BAIAP2, PIN1, KIFBP, SUGCT, BTN3A1, CA4, CD47, ACTB, CRYBB1, HLA-DRA,
MTCL1, NPAS1, OTUB1, RADX, ALDH1A2, CCL5, CD84, CHIC2, CAPRIN1, FXYD6, CALU, HBB, CES3, CASP10, STAT5B, PGGT1B, CDC16, GRIN1, OXCT1, BLOC1S1, TRIM2, DPT, ANKHD1, ADK, ENPP1,
LSR, FAM162A, BHLHE40, ETF1, AFM, FAM120A, COMMD8
